Sox2 Suppresses Gastric Tumorigenesis GSE83964 1
Mus musculus, Enrichr library RNAseq Automatic GEO Signatures Mouse

Study: GSE83964
Set type: genes differentially expressed between conditions of a GEO RNA-seq study

Up-regulated or higher (250):
9030612E09Rik, 9130230L23Rik, Abcc8, Acer1, Acsm3, Adgre4, Adh1, AI467606, Akr1b7, Alox5, Alox5ap, Amy2a2, Amy2a3, Amy2a4, Amy2b, Apol9b, Apom, Arg1, Arhgap4, Arhgdib, Aspg, Asprv1, Atg9b, Atoh8, Atp6v0d2,
Bcl2a1d, Calb1, Casp12, Ccl8, Cd300lf, Cdhr2, Celf4, Ces1b, Chil3, Chil4, Clca1, Clca3a2, Clcf1, Cldn15, Clec2d, Clic3, Col6a5, Col9a3, Colq, Ctcfl, Gip, Cxcr6, Cyba, Cyp2e1, Dapk2,
Dclk1, Ddx3y, Dennd2d, Dnah14, Duoxa1, Dusp23, Eci3, Egfl6, Eif1ad7, Eif2s3y, Elovl5, Elp6, Erich2, Esr1, Fabp1, Fbf1, Fcgbp, Fdft1, Ferry3, Fhl3, Flacc1, Flvcr2, Frat2, Fyb1, Galnt5,
Gbp3, Gm10036, Gm10110, Gm10243, GM10718, GM11518, Gm12099, Gm13772, Gm15515, GM20721, Gm2308, Gm2451, Gm3650, Gm6421, Gm7331, Gm9443, Gm9765, Gnat3, Gng13, Golph3l, Gpr55, Grb7, Hba-a1, Hbb-bs, Hck,
Hdhd3, Hebp1, Hmx2, Hmx3, Hpgds, Hrct1, Hsd11b1, Iapp, Ifi209, Ifi211, Ifi47, Igfbp4, Ighv1-14, Ighv8-11, Il17rb, Inpp5d, Inpp5j, Irag2, Irf9, Irgm2, Isx, Itga2b, Itln1, Itprid1, Kazald1,
Kcnj12, Kctd12, Kdm5d, Kif12, Krt12, Lamtor3l, Lgals2, Limd2, Lipc, Loxl4, Lsp1, Ltb, Ltc4s, Ly6g6f, Mc1r, Mcpt1, Mcub, Mllt11, Mmp23, Msmo1, Mup10, Mup13, Mup7, Myl7, Nfkbiz,
Nlrp10, Noxa1, Noxo1, Npb, Npffr1, Nr1h4, Nrep, Ntn5, Nxpe2, Oas1g, Olfm4, Omp, Ormdl2, Osgin1, Padi1, Pak2, Pate4, Pck2, Pde6a, Pgap2, Pglyrp1, Phkg1, Pik3r5, Pkp1, Pla2g4c,
Plcb2, Plcg2, Pou2af2, Pou2f3, Ppp1r14c, Ppy, Prap1, Ptgs1, Pygl, Pyy, Rab9, Rac2, Rdh16, Rgs13, Rgs2, Rgs22, Cck, Rnase2a, RP23-281F13.1, Rpl35a-ps2, Rpl35a-ps3, Rpl35a-ps4, Rpl35a-ps6, Rpl36a-ps3, Rps7,
Rsad2, Rtp4, Scgb2b20, Serpina3n, Sertm1, Sft2d1rt, Sgsm3, Sh2d6, Sh2d7, Sh3kbp1, Siglecf, Slc25a10, Mup1, Slc25a45, Slc28a2, Slc5a1, Slfn2, Slpi, Socs2, Spib, Spink4, Spmip11, Sprr2a3, Spsb2, Sptbn4,
Stox2, Strip2, Susd3, Tab1, Tacr1, Tgm5, Timp1, Tmem117, Tmem121, Tmem229a, Tnfsf13, Trim36, Trpm5, Tstd1, Ttll13, Ubald2, Ugt1a1, Ugt2a3, Ugt2b35, Uty, Vav1, Vsig8, Zfp1009, Zfp582, Zg16

Down-regulated or lower (250):
Prokr2, Utp4, Mpp1, Cldn11, Epdr1, Hdac9, Plxnc1, Clu, Rbfox2, Inhbb, Slc4a5, Cela1, Gm4742, Zyx, Pnma8a, Gsdmc4, Unc80, Zcchc12, B4galt4, Tmem45a2, Pcsk2, Nlrp6, Rnf145, Ephb3, Cep68,
Pde1c, AW551984, Ptger4, Ccdc162, Igkv1-110, Nsg2, Nfasc, Ascl1, Rmdn3, Igkv4-72, Kcnj3, Ywhag, Rpl9-ps7, Cacng4, Aldoc, Gm14288, Slc16a9, Prss12, Scg5, Maob, Nr4a3, Gsdmc3, Srrm3, Gm6863, Mettl2,
Slc5a3, Hspa2, Nol4, Stxbp5l, Aspa, Eml5, Caln1, Ippk, Slc6a14, Spock1, Tbc1d16, Lmx1a, Fam3c, Zfp264, Sh3pxd2b, Galnt13, Rhbdl3, Gmfb, Bicd2, Tle3, Slc5a6, Pla2g4e, Flvcr1, Etv5, Insm1,
Gm14648, Scara3, Gm4989, Ccnd1, Mmp24, Cdh22, St8sia5, Alpi, Slc1a3, Gask1a, Cxcl17, Anxa11, Ankrd52, Stc2, GM43796, Sfmbt1, Fcgr4, Wif1, Gstm3, Homer2, Neurog3, Mfhas1, Pkhd1l1, Ihh, Fam114a1,
Nova2, Tspan2, Ebpl, Usp25, Prxl2a, Ankrd6, Gm37988, Sync, Galnt1, Gsdmc2, Acvr1c, Fancd2, Sco2, Eda, Nrsn1, Pip4k2b, Slc39a10, Chst4, Kctd12b, Nopchap1, Pde3b, Tlr5, Kcnb2, 1700025G04Rik, Cdr2,
Tspan12, Ccn2, Apoc2l, Xylt1, Zfp704, Ly6k, Rimbp2, Scgn, Smarca1, Rtl5, Xpnpep3, Gm9755, Rps18-ps3, Dhx37, GM20671, Umps, Gm4045, Srp54a, Slc20a1, Kcnn2, Cyp2d26, Nptx2, Xkr7, Kdm2b, Kcne3,
St6gal2, Lyst, Nalcn, Gm2541, Ndst4, Cdkl5, Sez6l, Sema6a, 2810408A11Rik, Galr2, Fads1, Kitl, Vegfc, Dmkn, Als2, Nkx6-1, Cdk5rap1, Vtcn1, Tlr2, Cxcl14, TMEM28, Jak3, Dner, Resp18, Nptx1,
Gm20518, Kcnk16, Gpr85, Gm8254, Phactr2, Prps1, Sox2, Mtrr, Cacna1a, Celf3, Slc16a10, Hsph1, Sipa1l2, Apoo-ps, Frrs1, Tlcd4, Pprc1, Foxa2, Cfap126, Ocrl, Cfap144, Trim35, Tmem267, Ret, Limch1,
Ap3s1-ps1, Fam20c, Ccn3, Usp31, Lrrc58, Pclo, Stxbp6, Usp10, Sphkap, Tph1, Mtcl1, Zbtb41, Pde10a, Usp36, Fsd1l, Dennd2c, Itsn1, Il17rd, Lrrc8e, Swap70, Cyp2a5, Guca1b, Mindy1, Slc38a11, Diras2,
Pcdhgb8, Cers2, Map1b, Bcl2, Reep6, Gjd2, Susd4, Gm21811, Fam3d, Slc35d1, Chgb, Cmah, Cplx2, Gm7862, Lrp8, Cadps, Auts2, Pcyt1b, Ccnd2, Sowaha, Fam177a2, Prune1, Scn3b, Mllt6, Kif5c
